Organism: Homo sapiens
Source: Harmonizome dataset LINCS L1000 CMAP CRISPR Knockout Consensus Signatures
Set type: gene perturbation
Association: gene-gene associations by differential expression of gene A following perturbation of gene B
Measurement: gene expression by L1000 assay

Increased expression (249):
HSPB1, S100A7, KRT13, ATF3, SPRR3, ID3, ANXA1, LY6D, S100A9, MAGEA3, CD59, EDN3, PDE4B, DHRS3, CD52, SPRR1B, S100A8, ID1, VAMP5, HOXB7, BTG3, LGALS13, FABP7, RGCC, CSTA,
HEY1, IKBKE, TNFAIP3, CLCA4, LMO2, KYNU, FABP5, CRK, MREG, ITM2A, DKK1, TNFSF10, FZD6, KRT5, MAGEA12, NPM1, UQCRC2, NME4, RSL1D1, KRT15, CD99, REEP5, ABCG2, PI3, CHI3L2,
ROBO1, SLC35G2, HACD3, TSC22D1, CA12, CD14, PRKCH, SPINK5, SET, CCNG1, YIPF5, GNAS, GDE1, CAV2, STOM, OPHN1, ACOX2, CD163, GYPC, GMFG, MAL, GNA13, ITGA6, ALDH1A1, CLEC2B,
KRT6A, SELL, MRPL40, SPRR1A, ETHE1, EMP1, NES, C1S, MYBPC1, PLIN3, SERPINB3, CXADR, RNF14, SCD5, KCNN4, NRN1, MSX1, RBMX, LMO3, GIMAP6, ISG20, PITX1, CNOT4, NDUFV2, S100A2,
ANXA2P2, RSL24D1, ELL2, AIM2, PEX2, MMP12, CXCL10, ATP5PD, MED6, AP1S2, FN1, ADM, ABLIM1, FXYD5, TFRC, HSPD1, CDC123, JAM3, FCGBP, CTTN, GPRC5A, C11orf58, HLA-DRA, SEMA3A, MECOM,
COX7B, LAGE3, BAALC, DRC9, ATP5F1C, CD200, A2M, LMBRD1, CD93, SRP72, SELENOW, DAZAP2, AP1S1, DSG3, MRPL19, BCL11B, PSAP, PLCB1, GPM6B, LY96, ARHGEF3, GBP2, SLC7A11, EXOC5, HILPDA,
CTSB, CHPT1, ACTA2, MAP2K6, SOX11, PRKCQ, RPL35, CD3D, MGST3, HSPE1, CDC42, ATG5, S100B, LBH, MPZL2, LAMA4, UBE2B, CCR7, CD53, COMMD10, TCTN2, CAMK2N1, MRPL18, MALL, SSX1,
MED28, CTSS, FABP4, NDUFB5, ASPH, RGS1, ABI2, RMND1, GSTO1, NCK1, TAF9B, CCK, PDE8B, RGS10, SELENOT, DEPP1, TXN, RBM3, FGFR1, SIRT3, DMAC2L, CHMP5, CHMP1B, GLTP, SPRR2B,
CD34, VSIG4, SRPX2, SERPINB1, DIO2, GIMAP5, MRPS33, RHOA, SLC2A1, FGG, CHN1, FOXG1, ACP6, RHOH, YAF2, S1PR1, NEBL, HSP90AB1, CLDND1, FGA, PSMC3, RELB, LRRN3, TRAF3IP2, MRPL42,
RBBP4, KLF6, FLT1, NDUFAB1, CARMIL1, IL1R2, SELE, NUP37, ARHGEF6, ALOX5AP, STON1, CXCL13, MRPS18A, RHCG, DCHS1, RDX, CREM, TGFBR2, B3GNT2, ACOT13, TGIF1, MGP, UFC1, MRPS18B

Decreased expression (249):
RNF167 ADO DDAH1 MAP7 ARHGAP29 IKZF1 CTBP2 QPCT BASP1 DPP4 TTC39A TPSAB1 COMP MYBL1 TXLNA KIAA0930 NOTCH2 ACADVL LCN2 WT1 TIMM22 VTCN1 ABCA2 NOTCH2NLA RAB8A
ANPEP ZDHHC11 TM7SF2 MBL2 GAS1 CRISPLD2 SLC3A1 GATA6 PTK2B OLFM4 DACH1 PRUNE2 STK26 ATG2A PLXNC1 SCG5 STK38 RRBP1 REG1A CRISP3 PILRB PDGFRL TARDBP NBPF10 IPO13
COL14A1 VCAM1 FST MICAL2 REG3A HOMER3 CENPT LPCAT1 GOLGA8H TFF3 AZU1 DACT1 CYP1B1 MTCL1 PFKL RAP1GAP2 SNAI2 CDC42EP3 SFRP4 MINK1 GAS6 DEGS1 GSTM3 COL16A1 PLXNB2
HMGB3 SSBP2 BCAT2 AZGP1 GREM1 BICC1 ARHGEF18 MICAL1 KCNS3 SUCO ARMCX1 TRIO SCUBE2 SIKE1 NSMF HIP1R MPRIP SLC75A1 PHACTR2 PIEZO1 LGR5 FASN SUGP2 PLAT KRT8
PDZRN3 CXCL1 ADCY9 ZZEF1 SCAF4 VAMP2 SERPINE2 AOX1 TJP2 MMP1 ZSWIM8 ARHGAP33 CAPN1 SLC4A2 DGKZ PRRC2A NOTCH1 IFI6 SLC25A11 LGR4 EFHD2 DVL1 CDK11A FARP1 SLC46A3
MAP4K5 SLC7A8 ANKRD27 LTBP2 PKD2 DDX39A ALDOB IRX5 PNPLA6 DNMT1 USP32P2 CTSD AEBP1 AMOTL2 FAAH DAB2 SMTN TTC38 INTS6 CLIP2 TFF1 ATG4B FMO1 PCP4 NEAT1
DCXR LAMP5 DPEP1 SDC1 KRAS AMIGO2 COL9A2 SMG7 PRKCZ SPATA20 NID2 EML3 SCGB1D2 ELAC2 IL1R1 CTSV PDLIM2 PTGER4 COL4A5 PLAAT3 MN1 SLCO4C1 GHR APMAP MAD1L1
PTPRE PDGFRA BRD4 WASL TSPYL5 AP1G2 RFNG PIK3R1 PRP4K PKM TOX3 HNRNPH2 MYO1D MUC1 CDC25B GLS ARG1 PTGER2 TUFT1 FRY MGAM PDZK1 CXCL14 BAHCC1 CDKN2A
MYH9 DENND4B FUT1 KLK5 NEO1 WASF1 CAMP ANKRD36 SLC20A1 PTPRD KLK11 MYO1F CDC7 BGN CLGN ATP2A3 RANGAP1 ALDH8A1 TSPAN12 CHST15 JAG2 EIF3B DNAJB14 RTN3 CFP
KANK2 NXN NUP210 EIF4G3 KLC1 RAB11FIP5 AGRN SNRNP70 DCAF15 XYLT1 SCGB2A2 UBR4 INTS1 CELSR2 PXDN GOLGA8A NXF3 CILP MFAP5 IRAK1 SYNE1 CUX2 RBBP6 DCN

Gene set: ABCA9
ATP-binding cassette, sub-family A (ABC1), member 9. This gene is a member of the superfamily of ATP-binding cassette (ABC) transporters and the encoded protein contains two transmembrane domains and two nucleotide binding folds. ABC proteins transport various molecules across extra- and intracellular membranes. ABC genes are divided into seven distinct subfamilies (ABC1, MDR/TAP, MRP, ALD, OABP, GCN20, and White). This gene is a member of the ABC1 subfamily and is clustered with four other ABC1 family members on chromosome 17q24. Transcriptional expression of this gene is induced during monocyte differentiation into macrophages and is suppressed by cholesterol import. [provided by RefSeq, Jul 2008] (NCBI Entrez Gene Database, 10350)
Link: https://ncbi.nlm.nih.gov/gene/10350
